Organism: Homo sapiens
Source: Enrichr library LINCS L1000 Chem Pert
Set type: genes differentially expressed after treatment with a drug or compound
Resource: https://clue.io/

Up-regulated or higher (46):
- RARRES2 (retinoic acid receptor responder 2)
- TMT1A (thiol methyltransferase 1A)
- ACKR3 (atypical chemokine receptor 3)
- SH3BGRL (SH3 domain binding glutamate rich protein like)
- ZCCHC24 (zinc finger CCHC-type containing 24)
- CD74 (CD74 molecule)
- SELENOP (selenoprotein P)
- SCNN1A (sodium channel epithelial 1 subunit alpha)
- CTSH (cathepsin H)
- ZNF91 (zinc finger protein 91)
- NNMT (nicotinamide N-methyltransferase)
- DUSP6 (dual specificity phosphatase 6)
- GOLGA8B (golgin A8 family member B)
- PLAAT4 (phospholipase A and acyltransferase 4)
- TSPAN13 (tetraspanin 13)
- LGALS3BP (galectin 3 binding protein)
- SOX4 (SRY-box transcription factor 4)
- AKR1C3 (aldo-keto reductase family 1 member C3)
- HLA-DPA1 (major histocompatibility complex, class II, DP alpha 1)
- HMGCS1 (3-hydroxy-3-methylglutaryl-CoA synthase 1)
- RALGDS (ral guanine nucleotide dissociation stimulator)
- KYNU (kynureninase)
- DNAJC12 (DnaJ heat shock protein family (Hsp40) member C12)
- SERPINF1 (serpin family F member 1)
- S100P (S100 calcium binding protein P)
- AKR1B10 (aldo-keto reductase family 1 member B10)
- GBP2 (guanylate binding protein 2)
- DDIT4 (DNA damage inducible transcript 4)
- CFB (complement factor B)
- AKR1C1 (aldo-keto reductase family 1 member C1)
- SYT1 (synaptotagmin 1)
- SALL2 (spalt like transcription factor 2)
- P4HA1 (prolyl 4-hydroxylase subunit alpha 1)
- GAS1 (growth arrest specific 1)
- AKR1C2 (aldo-keto reductase family 1 member C2)
- PIEZO2 (piezo type mechanosensitive ion channel component 2)
- FGG (fibrinogen gamma chain)
- FXYD3 (FXYD domain containing ion transport regulator 3)
- TRIB2 (tribbles pseudokinase 2)
- HLA-DRA (major histocompatibility complex, class II, DR alpha)
- MINDY1 (MINDY lysine 48 deubiquitinase 1)
- CFI (complement factor I)
- APOD (apolipoprotein D)
- BMP4 (bone morphogenetic protein 4)
- MSMO1 (methylsterol monooxygenase 1)
- CFH (complement factor H)

Down-regulated or lower (29):
- CKS1B (CDC28 protein kinase regulatory subunit 1B)
- ANP32E (acidic nuclear phosphoprotein 32 family member E)
- AURKA (aurora kinase A)
- SPRR1A (small proline rich protein 1A)
- MYBL1 (MYB proto-oncogene like 1)
- CDC20 (cell division cycle 20)
- MCM5 (minichromosome maintenance complex component 5)
- NOLC1 (nucleolar and coiled-body phosphoprotein 1)
- SERPINE1 (serpin family E member 1)
- SNRPB (small nuclear ribonucleoprotein polypeptides B and B1)
- UBE2C (ubiquitin conjugating enzyme E2 C)
- RRAS2 (RAS related 2)
- FOSL1 (FOS like 1, AP-1 transcription factor subunit)
- LPL (lipoprotein lipase)
- MICAL2 (microtubule associated monooxygenase, calponin and LIM domain containing 2)
- TPX2 (TPX2 microtubule nucleation factor)
- PNP (purine nucleoside phosphorylase)
- CCND2 (cyclin D2)
- PLK1 (polo like kinase 1)
- COTL1 (coactosin like F-actin binding protein 1)
- CKS2 (CDC28 protein kinase regulatory subunit 2)
- CSE1L (chromosome segregation 1 like)
- RFC3 (replication factor C subunit 3)
- NIBAN1 (niban apoptosis regulator 1)
- CDC25A (cell division cycle 25A)
- CENPF (centromere protein F)
- TFF3 (trefoil factor 3)
- HMGB2 (high mobility group box 2)
- SMC4 (structural maintenance of chromosomes 4)

Gene list: LJP005 MDAMB231 24H-dasatinib-0.37
